Set: 0173570-0000-7391
Species: Homo sapiens
Database: Harmonizome dataset CMAP Signatures of Differentially Expressed Genes for Small Molecules
Set type: small molecule perturbation
Association: gene-small molecule associations by differential expression of gene following small molecule perturbation
Measurement: gene expression by microarray

Increased expression (100):
PTGIR, SLC16A10, FBXW7, DIMT1, SC5D, ZER1, PIAS4, IGFALS, SLC7A8, EVI5, ASIC1, LRRK1, FCGR2B, GRM1, HERPUD1, PER1, FLJ11292, SENP5, ERAP2, CDC14B, STC1, ATP2C2, H4C1, GFER, DUSP1,
DMBT1, GPR161, EGLN3, GATA3, FASTKD2, TNFRSF25, CYLC1, MVP, ARHGEF9, ACADSB, TMPRSS4, DLGAP4, LMF2, CATSPERZ, CEP131, ZMIZ2, DENND4A, SMC1A, SAPCD1, RERE, CYP2D6, PPP4R3A, RETREG1, ETV1, MED16,
ZBTB20, PASK, GPR137, CHAC1, CDKN1C, SLC38A12, SPTAN1, FEZ2, SNCA, SSBP3, NF2, UGT2B15, ITPKA, GSTA1, TAOK1, CACYBP, MARK4, TIMM8A, HSP90B1, TJAP1, CCDC198, KDM6A, SEL1L, DNAJB9, CTNND2,
ETV5, NAIP, MYLK, WDR25, VIPR2, NCOR2, CNNM2, GUK1, SRC, VCX2, MCM3AP, SLC1A7, CCNT2, ZNF276, KLF6, UAP1L1, GSK3A, DDIT3, CXCL5, CSF1R, GAS7, DOCK5, AAK1, SCD, OAS2

Decreased expression (99):
- BCAS3 (BCAS3 microtubule associated cell migration factor)
- USP27X (ubiquitin specific peptidase 27 X-linked)
- RPUSD2 (RNA pseudouridine synthase domain containing 2)
- AOPEP (aminopeptidase O (putative))
- TBL1XR1 (TBL1X/Y related 1)
- INF2 (inverted formin 2)
- GNAZ (G protein subunit alpha z)
- KATNIP (katanin interacting protein)
- GABPA (GA binding protein transcription factor subunit alpha)
- LPAR6 (lysophosphatidic acid receptor 6)
- CDON (cell adhesion associated, oncogene regulated)
- ARHGEF1 (Rho guanine nucleotide exchange factor 1)
- TEDC2 (tubulin epsilon and delta complex 2)
- MANBA (mannosidase beta)
- ACTG2 (actin gamma 2, smooth muscle)
- MUM1
- TSC22D4 (TSC22 domain family member 4)
- DHRS11 (dehydrogenase/reductase 11)
- FSD1 (fibronectin type III and SPRY domain containing 1)
- CYP26B1 (cytochrome P450 family 26 subfamily B member 1)
- PGGT1B (protein geranylgeranyltransferase type I subunit beta)
- ADRB2 (adrenoceptor beta 2)
- MTMR11 (myotubularin related protein 11)
- ACVR2B (activin A receptor type 2B)
- ZNHIT2 (zinc finger HIT-type containing 2)
- WDR19 (WD repeat domain 19)
- ARMC6 (armadillo repeat containing 6)
- ZNF675 (zinc finger protein 675)
- TMEM186 (transmembrane protein 186)
- AHDC1 (AT-hook DNA binding motif containing 1)
- SIGLEC15 (sialic acid binding Ig like lectin 15)
- NT5DC3 (5'-nucleotidase domain containing 3)
- ASPSCR1 (ASPSCR1 tether for SLC2A4, UBX domain containing)
- CLIP4 (CAP-Gly domain containing linker protein family member 4)
- USP18 (ubiquitin specific peptidase 18)
- FGD1 (FYVE, RhoGEF and PH domain containing 1)
- CDC37L1 (cell division cycle 37 like 1, HSP90 cochaperone)
- SAMD9 (sterile alpha motif domain containing 9)
- DNMBP (dynamin binding protein)
- EN2 (engrailed homeobox 2)
- KDM4D (lysine demethylase 4D)
- CDK6 (cyclin dependent kinase 6)
- MAN2C1 (mannosidase alpha class 2C member 1)
- CDH3 (cadherin 3)
- LMBR1L (limb development membrane protein 1 like)
- ECM1 (extracellular matrix protein 1)
- MICAL3 (microtubule associated monooxygenase, calponin and LIM domain containing 3)
- IGSF3 (immunoglobulin superfamily member 3)
- RPL23AP32 (ribosomal protein L23a pseudogene 32)
- MLYCD (malonyl-CoA decarboxylase)
- NECAB3 (N-terminal EF-hand calcium binding protein 3)
- OPLAH (5-oxoprolinase, ATP-hydrolysing)
- NT5M (5',3'-nucleotidase, mitochondrial)
- SETBP1 (SET binding protein 1)
- KYAT1 (kynurenine aminotransferase 1)
- CDH7 (cadherin 7)
- C1orf159 (chromosome 1 open reading frame 159)
- GTF2I (general transcription factor IIi)
- PRKCD (protein kinase C delta)
- OPA3 (outer mitochondrial membrane lipid metabolism regulator OPA3)
- INPPL1 (inositol polyphosphate phosphatase like 1)
- PLCD1 (phospholipase C delta 1)
- SELENBP1 (selenium binding protein 1)
- SIPA1 (signal-induced proliferation-associated 1)
- ADORA2B (adenosine A2b receptor)
- TRAPPC2 (trafficking protein particle complex subunit 2)
- PIP5K1C (phosphatidylinositol-4-phosphate 5-kinase type 1 gamma)
- SETD6 (SET domain containing 6, protein lysine methyltransferase)
- SLITRK5 (SLIT and NTRK like family member 5)
- TEP1 (telomerase associated protein 1)
- PRMT7 (protein arginine methyltransferase 7)
- PLEKHM2 (pleckstrin homology and RUN domain containing M2)
- CRYBB2P1 (crystallin beta B2 pseudogene 1)
- EYA4 (EYA transcriptional coactivator and phosphatase 4)
- TMOD3 (tropomodulin 3)
- CLEC10A (C-type lectin domain containing 10A)
- STAG3 (STAG3 cohesin complex component)
- CHRNB1 (cholinergic receptor nicotinic beta 1 subunit)
- CTSD (cathepsin D)
- WDR4 (WDR4 tRNA N7-guanosine methyltransferase non-catalytic subunit)
- H2BC11 (H2B clustered histone 11)
- TLR2 (toll like receptor 2)
- ZNF552 (zinc finger protein 552)
- FAIM (Fas apoptotic inhibitory molecule)
- DPY19L2P2 (DPY19L2 pseudogene 2)
- PRKX (protein kinase cAMP-dependent X-linked catalytic subunit)
- CCRL2 (C-C motif chemokine receptor like 2)
- SPEG (striated muscle enriched protein kinase)
- FGD6 (FYVE, RhoGEF and PH domain containing 6)
- SPATA2L (spermatogenesis associated 2 like)
- TMEM8B (transmembrane protein 8B)
- CAPN15 (calpain 15)
- DDX31 (DEAD-box helicase 31)
- EVPL (envoplakin)
- MPP3 (MAGUK p55 scaffold protein 3)
- KLF2 (KLF transcription factor 2)
- LRRC61 (leucine rich repeat containing 61)
- MYO1E (myosin IE)
- CWF19L1 (CWF19 like cell cycle control factor 1)
